# CPC009 PC3 24H-BRD-K10114046-10.0

Organism: Homo sapiens
Source: Enrichr library LINCS L1000 Chem Pert
Set type: genes differentially expressed after treatment with a drug or compound
Resource: https://clue.io/

Up-regulated or higher (20):
ADH5 AKT1 BEX4 CDC14A CDKN2D CETN1 CPSF7 DCAF11 DICER1 DNMT3L GYS1 HBB IGFBP1 NKAPD1 NRIP3 PHC1 PLEKHH3 POLR1HASP SLC29A1 ZNF839

Down-regulated or lower (13):
AHCYL2 BAHD1 C6orf62 CAPRIN2 CIB2 CUL9 EIF4EBP1 EPS8 LSM14A PPID PTPN13 RETREG2 SPX
